# BRD-K05151076_-666_MCF7_6.0_h_10.0_um

Organism: Homo sapiens
Source: Harmonizome dataset LINCS L1000 CMAP Signatures of Differentially Expressed Genes for Small Molecules
Set type: small molecule perturbation
Association: gene-small molecule associations by differential expression of gene following small molecule perturbation
Measurement: gene expression by L1000 assay

Increased expression (28):
1060P11.3 ADGRG6 ALCAM APBB2 CAST CD9 CLIC4 CLU CXCL13 DDIT4 ENPP1 GSTM3 GULP1 GUSBP11 ILK JCHAIN MAP7 MT1F MYO6 NNMT NRCAM PIP5K1B SCUBE2 SEL1L3 STK39
TIMP2 TRIB3 UCHL1

Decreased expression (19):
CCND1 FHL2 GPNMB GPX3 IER3 KCTD12 KLK11 MYBL1 MYC PPIF PRSS23 RRS1 SLC26A2 SPDEF TBC1D31 TSEN2 TSKU TSPAN7 WT1
